# yap1_18413746_mcf10a_gof_human_gpl570_gds3220

Organism: Homo sapiens
Source: Harmonizome dataset GEO Signatures of Differentially Expressed Genes for Transcription Factor Perturbations
Set type: transcription factor perturbation
Association: gene-transcription factor associations by differential expression of gene following perturbation of transcription factor
Measurement: gene expression by microarray

Increased expression (193):
ADH5, SLC25A29, VEZT, B4GALT1, MRE11, AFTPH, RPS12, WNT1, UBE2J1, PKD2, MIER3, MMP24, CAPN7, CAP1, ZYX, NAA80, KIF13A, UAP1, CPEB3, SOCS3, MAN2A2, KLF2, H1-9P, HINT1, PARP10,
RALGPS2, ACOT1, MAPT-AS1, ZNF226, MVB12B, YIPF5, GPRIN3, CCDC97, ARPC2, PFN1, MARCHF4, AGPAT4, EFCAB6, KCTD2, EZR, CLCF1, LOC729083, MEGF6, DNAJC14, UBA6, ZDHHC2, PRR5L, OPTN, GNB1, CHFR,
SPMIP2, TFDP1, HLA-B, DBR1, BIRC2, NEMP1, CD55, GK5, MYNN, DRC2, MYL9, HPS5, FAM24B, EZH1, UCMA, FADS3, NMT1, AK5, NLN, FRMD6, PROSER2, P4HB, CEP57, PALM2AKAP2, OTUD7B,
COPS9, UBASH3B, PROS1, SLC66A3, DDX5, MAP4K5, PHLDB2, POLRMTP1, ZSCAN2, CRIM1, AGXT, ZDHHC21, AACSP1, ZNF674-AS1, TJP2, CCN1, TMEFF2, AMOTL2, DPY19L4, IGHV3-48, FNBP1, SUV39H2, RAD51, AGA, TMOD3,
FLII, PCMTD1, PAM, ZHX2, KLHDC10, GNG12, NDUFA12, NUMB, SNAP25, COPB1, CALHM2, ACKR3, EFEMP2, RAB4B, SLC25A3, TRIP4, TSEN15, NPAS4, LOC780529, SYTL4, GP2, NEBL, MTARC1, PLSCR1, ERBB2,
SNX24, ZNF638, THG1L, CCDC80, TRAF3IP2-AS1, ANXA3, GPBP1, CHCHD7, ZNF385B, CDC16, RANBP17, LOC644450, NPHP1, PEG3, TLR6, ARRB2, TAFAZZIN, ARPC5, CTU2, RNASE4, HDLBP, MYO5A, SRGN, ILF3, ADPGK,
CCDC180, SYNPO2L, IDS, TUBB2A, RASA2, MCFD2, CTNNA1, DPP9, TRIO, CDC14B, TXNDC15, PODXL, GUK1, SORBS2, TPK1, AIDA, FBLN1, NOLC1, OPN3, LOX, SCARB2, IPO5, USP48, SH3BGRL, MAPK14,
GLTPD2, LOC285074, KCTD21, NR2F2, EXT1, PLIN5, SSR2, PDZD11, NR2F1, GATM, SLC35E1, ETS1, NRDC, MESP1, EFEMP1, SLC37A3, RAB11FIP1, STX7

Decreased expression (394):
PTGIS, MXD4, ANKS1B, CYP3A7, GSTM3, LINC00588, EML3, PDCL, RFESD, ARHGAP24, CLINT1, DDX56, MRPL35, ZFAND6, ING5, SLC14A1, SOAT2, WASF3, TRPT1, PDE4DIP, ETV6, MRPS25, LOC375196, ESRP1, GPR88,
BEST3, PEX5L, MCTP1, KPNA6, IL36R, TPI1, SLAIN2, CD84, FMNL3, ALOX15B, LINC00847, CLCN4, NUFIP2, ADAM20, PCSK7, CYRIA, ADAT1, LOC283693, NABP2, EPB41L5, XYLB, GAS2L2, PXK, SLC13A1, LOC283070,
ITGB6, SLC25A38, SACK1F, GSDME, NDUFB5, CLNS1A, ATP6V1C2, INKA2, SHISA3, NSFL1C, NFX1, ABTB3, MAGEB18, NSUN4, LIMK2, MGC15885, TTTY13, LCP2, TAP2, HSPB8, MEF2A, FANCD2, WWC2, LOC729291, PI4K2B,
PHC2, CLCN3, CD5L, KCNB2, RPP14, UHMK1, MAGI1, DCHS1, LMNTD1, SYNCRIP, C5orf24, DPAGT1, DNASE1, SSX2IP, OXR1, UBE3D, PAFAH1B2, UBE2R2, TBC1D9B, SLC35H1, QTMAN, LONRF3, LINC00851, RELCH, ARID2,
ZNF583, SNRNP200, MRI1, SQLE, STUB1, THBD, KRTAP1-5, NECTIN1, TINAG, MUC13, SPMIP3, CEBPD, AP3B1, TRDV3, ADH1A, FASTKD1, SPHK2, CHAT, SRSF8, ISCA1, RAB3A, RITA1, CMIP, INO80D, SACK1A,
LOC100130700, ITGA7, AJAP1, PHF20L1, GALNT18, NPSR1-AS1, SH3PXD2A-AS1, AP4E1, MYL10, PCBP2, LUC7L3, YTHDF1, CT83, TLE6, VPS18, GPATCH1, ARHGAP22, HBA2, RNGTT, ZNF821, DDI1, TBX1, PITPNB, GFER, IFNA14,
SCARB1, NKD1, LOC100129603, LMO2, SLC25A39, SLC60A2, IFI16, TRMT44, M1AP, SNAI3, NPAS3, RETREG1, NUDT7, METTL6, ERAP1, FHL5, GJB3, ZDHHC22, UGGT2, BRDT, TPPP2, CHPF, ERICH3, MED6, INVS,
RNF14, TGS1, TNFRSF10A, MCTS1, PTPN18, ERVMER34-1, MYLK3, LILRB1, DHODH, SLC25A34, CYLC1, MEIS1, VDR, PAX5, BCL2L10, ALKBH5, KRR1, AGR3, MMRN1, LINC00486, DMRT2, APBB2, TSNAX, SCAMP1, SPEG,
ADAMTSL1, DDX6, EIF1B-AS1, ASH1L-AS1, PPIF, ACSS1, PPM1L, LOC399491, DCUN1D1, BEND5, TNKS2, TESC, CCDC106, RBMS3, PODNL1, GTF2H5, GTF2F1, STN1, FAN1, KDM4B, YRDC, ULBP2, HEPACAM2, PAG1, LRRC52,
CDC27, KIR2DS1, COL1A2, BHMT2, ARID4B, ENTPD4, TMC7, CBX4, SGSM1, DPYD, NR2C1, LOC283454, ITGA9, LHX3, TPTE2P2, POU5F1P4, UBXN10, RNF128, CCNF, CBX5, PPP6R1, ZNF79, COL9A1, AKR1C1, CNOT9,
NOP16, NUMA1, CDK17, TUT7, RFC3, NFS1, GJC1, TOX4, TRIM14, CNNM3, MGAM, RPS6KB2, CACUL1, KLHL41, MLLT10, ABCC9, PRF1, ZDHHC13, WDR77, LUZP1, LINC00564, LPAR3, LRG1, METTL21EP, AUP1,
KMT2A, EDA, NEK1, TIGD7, SLC6A8, H4C10P, TNKS, SAMD14, DGCR12, TMEM33, ZNF76, STK33, SPRY4-IT1, DPYSL3, USP42, ZDHHC18, SNX21, ZNF800, ARHGEF4, CHST11, CMTM1, ZFP28, CLEC4A, AKT1S1, NME9,
TAF5L, SLC10A7, LOC100505622, HCP5, KIAA1654, KAZN, BSDC1, POLR1E, EPS8L1, IRX4, ENTR1, DNAJC6, NAV1, MGLL, PPP3CC, BCL2L1, ST7L, GORASP2, CCND1, OGFRL1, TRMT1, SNX8, ANXA5, NEK11, KCTD9,
EP400P1, SEC24D, DEGS1, PARP16, NCOR2, SYNE2, HNRNPAB, YWHAZ, CNN1, TRIM8, SSR1, EXOG, RPL7L1, GLIS2, ALDH7A1, MED8, CCNY, MARCKS, RNF170, VAPB, CYP4B1, ZCCHC17, NECAP2, EHMT2, CAVIN1,
TBX5-AS1, RPN2, LOC100288911, DPY30, PDIA2, MCM4, PGAM2, SQSTM1, SETD1B, AGO4, MORF4, MCMDC2, BTBD8, NTAN1, PPP1R15A, MORF4L2, RFTN1, LY86-AS1, TRAM1, ABCA5, CAPS2, ST20-AS1, PLEKHF2, NDNF, ERCC6L2,
RBPMS, MALT1, TMEM258, SRP54, BMPR2, DUSP3, FGF2, CHRNA4, TPD52, DEFB124, TMEM230, FAAP20, ATP2B2, NAV3, SBDSP1, ITPR2, TMEM98, SLC35A1, PGRMC2

Study: GDS3220
Link: http://www.ncbi.nlm.nih.gov/geo/query/acc.cgi?acc=GDS3220
